# K562 DISULFIRAM 10UM 24H

Organism: Homo sapiens
Source: Enrichr library Sciplex Drug Perturbation Signatures 2025
Set type: genes differentially expressed after treatment with a drug or compound
Resource: https://jaspar.elixir.no/

Up-regulated or higher (498):
LBR, MYSM1, SFI1, XPOT, USP4, ST7L, ADIPOR1, KLHL18, GRB10, LONP2, SPC25, RABEPK, UBE3A, SIL1, ACTR3C, RAD21, PCNP, DHRS3, H4C8, HNRNPR, KYAT3, OGA, HDGFL3, WARS1, MBTD1,
BTF3L4, TMEM41A, ATG14, VMP1, CALN1, FANCC, CPED1, MYO18A, FCHSD2, WAPL, SCAF11, ITGA5, FBXO22, EIF4G3, TMSB10, DNAJC11, ATG5, LRG1, NUDT4, IQGAP2, ABTB2, KLHL23, DNAJC9, OSBP, TCEA1,
CFAP70, GMDS, CCND3, DIAPH3, DLG5, SPIRE1, FAM184A, EPB41, RNF24, STON2, DAPK3, RHEB, SYMPK, ZCCHC7, SHPRH, WDR82, AP2A1, RNF138, SDHC, ZFAND6, RLF, TMEM161A, MAN1A1, STX5, TBC1D5,
LYPLA1, TMEM165, FYCO1, FAM13A, HNRNPD, LYPLAL1, PSMD2, KIAA0319L, DTL, CELF1, RHOH, RNF4, TALDO1, PAPPA2, ENPP3, SLC39A14, EGFL7, YAF2, ARHGAP17, LOC112694756, ERN1, OXCT1, NCOA1, CARS2, CELF2,
ALDH1A2, DYNLT1, FUS, PDHX, ELP2, EPHX2, TTC27, HIPK2, DNAH14, SLC6A4, KANSL2, ARHGEF11, TRAPPC13, FAM193A, ZNF655, BCL2L13, DENND1A, TMEM38B, UBA2, HDAC1, CSDE1, KRT8, TNFRSF10B, RBM28, MKLN1,
EIF3A, SETD5, B3GALNT2, RNF168, BRD10, MCM6, UBXN7, HP1BP3, CCT3, HYCC1, SND1, FOXN2, NQO2, IGF2BP2, ARID4B, CSTF3, CYFIP1, AFDN, NVL, CENPF, UBA6, MYADM, ZMYM4, AXIN1, EIF5,
WTAP, SKI, AKR1A1, CDK5RAP1, OGFR, HYOU1, GFOD1, HNRNPU, CDK19, HUWE1, ZNF326, PDPR, CNTNAP2, SIAH2, NRAS, EEA1, TAF12, RPS14, SLC71A2, ATXN7L1, RAPGEF1, ABCC4, SAE1, UFL1, HMGCS1,
PLEKHA5, SMG6, RNGTT, ANO10, MICAL2, CEP57L1, NMU, HNRNPA2B1, SESN2, PPP1R12A, GABRG3, CMC1, NEK1, SMURF2, CHML, MBOAT7, MAX, XRN1, DCHS2, PARD3, POLR1B, SPAST, RAB7A, PMM2, OS9,
PSMD5, ARID1B, ZEB2, SPIDR, PPP1R12B, XPO4, TNFAIP8, XPO5, VPS13A, DENR, ISYNA1, FKBP5, HDLBP, SNX1, PIK3CB, NFATC2, SNRPA1, ACADVL, OLA1, TMEM168, SLC1A5, KLHL8, SAMD4B, RPS6KA3, RSRP1,
PRRC2C, STXBP5, PRRC2B, SLC7A11, TRIM25, SRP72, KCNH5, RERE, LRCH3, MT1B, MGME1, CCNI, RNF26, CMBL, SH3GL1, PLEKHA2, MYO3B, PPP2R2A, TAOK3, TCF12, GOLIM4, AHCYL1, SFXN4, RCSD1, YWHAE,
SINHCAF, CDC14A, ARHGAP12, RAP1B, TIPIN, LRRC40, TULP4, MTR, SMARCAD1, AGAP3, CHD7, KAT6B, CRTC3, ZNF638, ZC3HAV1, NEMF, CFDP1, TM9SF2, URI1, LCLAT1, STAT3, POFUT4, SMYD3, MYO18B, FAM13B,
CENPO, RBL1, USP20, ANO6, APBA2, NUB1, ZNF644, SLC11A2, SEC24D, ZC3H13, STMN1, MGAT5, HIP1, HSPG2, TRA2A, CHST11, RSL1D1, RAB22A, ELP4, KDELR1, HIVEP1, ZBTB44, MND1, SERGEF, IGF2BP3,
BTBD7, POLA1, ARID3A, HS2ST1, ARHGAP21, PRR16, GBA2, RAPGEF2, POTEF, UVRAG, NEDD4L, TBC1D23, IARS1, NAP1L4, ARHGAP24, NIPBL, DMWD, ACBD6, TFRC, TRIT1, MSL2, ADNP, MYO9A, EXOC6B, UGCG,
CCDC66, SERTAD2, PRKCA, MAP3K20, USP54, RPTOR, IL16, WDR27, MAML2, TMEM123, NUP54, ANKRD11, MTHFD1L, PABPC1, TMEM116, SYNJ2, MLLT10, SEL1L3, CHCHD3, TAF1D, PFDN1, BRIP1, STAU2, RPL5, MACROH2A1,
THRAP3, PDLIM7, PHTF2, TWSG1, TMEM268, SLC7A5, ARB2A, CCDC18, DNPH1, KANSL1, GOLGA4, CMC4, FLNC, BBS7, SUGCT, MARCHF3, ADAMTS14, LIMK2, THADA, TPI1, GALK2, UBTF, SCD, GYS1, BMP2K,
PPP2CB, HSP90AB1, DCTN4, GPCPD1, ZMYND8, FARS2, EXOC6, SLC38A10, PRKRIP1, CTNNA1, ACTG1, KIF13A, UBR3, GNAS, TMEM248, CLDN15, HLCS, FAM178B, NFATC3, TBCA, H2AZ1, PCSK6, PRPS2, EHBP1, PCNT,
ACSM3, ARL6IP6, SERPINA2, ZNF215, SLC7A1, DUT, TTC14, SPPL2A, APLP2, ABCA3, STIM1, RSBN1L, ATP11A, OGDH, LCOR, CENPK, MINK1, ASF1B, AVL9, CDC45, POLR3A, ALOX5, MDN1, ITPR1, KDM4C,
ATP6V1H, FANCI, PPM1A, ABL1, ADAMTSL4, LMNB1, RHOBTB3, GLO1, CDS2, WAC, CYB5R4, IMMP2L, COX6A1, FBXO11, KMT2B, FAM120B, PHIP, NDUFV3, PDE8A, DNAAF9, FAR1, STIL, ZMIZ1, MAP4K3, GALNT11,
UBR2, CAND1, SMCHD1, PHKA2, CLCN3, GABBR1, BRD4, TRIM37, RILPL1, ERAP1, ADAMTS3, CDK13, RAB8B, ARHGEF12, ZFR, MYCBP2, GOLGA2, TXNIP, GABPB2, MBTPS1, PSMB2, SQLE, NRIP1, CLCN6, DEK,
FAF1, ASCC1, HERC1, PMS2, RHD, LSM2, MRPL20, URB1, ZFC3H1, EIF4E, CHPT1, ATG7, HERC2, JARID2, LPIN1, CPSF4, G3BP2, WWP2, RBMX, GNB1, ITGAV, HTATSF1, FOXK2

Down-regulated or lower (500):
IGF2BP1, CRPPA, SSBP2, RBM3, GCLC, RRBP1, TACC3, PPP1R9B, HACD3, DCAF6, UBR1, QSER1, CHD4, SON, PCDHB16, FCGR2A, PICALM, VCP, DHX9, EVL, EYA3, RPS15, PAIP2, MAST2, DOCK9,
AAK1, PAFAH1B1, RRP15, BRWD1, WDR76, OSBPL3, MCAM, HBG2, TPX2, WDR33, RPL23A, ADIPOR2, RSF1, UBE2E1, MAPK1, AKAP11, ARID4A, DAD1, NCOR1, RPS18, GAPDH, ODR4, MAP3K5, RBM6, PCDH9,
COMMD10, POLR1A, MCPH1, FBXO17, BAZ2B, SLC30A5, TRPC4AP, MBOAT2, MUSK, PPM1G, RC3H1, CDC42BPA, ADGRB3, FGF13, TRAPPC12, SCYL2, ROBO2, NAE1, TEX15, CERT1, RPL29, FADS2, USP48, STAG2, OXR1,
AGO3, PDPK1, LATS1, CAB39, BAZ1B, TRAPPC10, CTR9, HSPB1, GON4L, NSUN2, JPT1, RAB28, VTA1, TYW1, GPBP1L1, CNOT10, RPL22, KMT5A, STAT5A, RPL18, ZNF280B, PRKDC, NOL4L, UBE2K, SEH1L,
ZNF83, SLC25A2, SEPTIN9, PITRM1, UBN1, ELOVL5, AK1, RFX7, BMS1, SIPA1L3, UGGT2, SATB2, MRPL30, TFG, ATF7IP2, RELN, IPO7, UBE2L3, JMJD1C, PPP4R3B, MRPL13, MACC1, ECHDC1, TMEM209, CEP85L,
CANX, COX6C, DMTF1, CERS6, PSIP1, ATXN2, PPP4R3A, RORA, BLTP3A, SRPK2, LSM14A, RPS8, PPM1B, CSNK1A1, RBM39, PEAK1, GART, GCFC2, SHARPIN, HSPA5, SLC16A1, NCAPG2, EIF3I, RPL27A, MYDGF,
COX8A, SUMF2, MED15, CREB3L1, CALR, TASOR2, RANBP1, WDR45B, NUP98, ATOSA, DNMT1, BRAF, RUVBL2, VAPA, EXPH5, TAF2, OPHN1, FXR1, PHTF1, MARK3, FNDC3A, SCAF8, CBR4, CTSC, UQCRH,
HSP90B1, CUL2, SSR1, TMEM161B, ACLY, CTBP2, PTPRA, AKIRIN1, NUCB1, NUDC, TUSC3, SGMS1, NEK7, ARL15, STRBP, TAF15, MRPS25, TANC2, QRICH1, GTF2H3, ITFG1, FNBP4, ASCC3, SELENOT, ELF2,
SRRM1, VGLL4, OSBPL9, TFDP1, ESRRB, FAM222B, UBL4A, PPP4R1, EIF5AL1, NUCKS1, TCF25, MTDH, ZNF217, SNAPC3, DIAPH1, LUC7L, PPP2R5E, PTPN4, COMT, LNPEP, EIF3H, NAA50, TBL1XR1, TTC17, MRTFB,
SCAND3, HELZ, KIAA1328, JAK2, RREB1, NF2, CMSS1, ANLN, EIF5B, YME1L1, FBXL20, TUBB6, USP22, PRC1, BRD7, MED13, LRCH1, TAOK1, SMARCC1, HNRNPH1, KCNQ5, DNAJC7, EIF2B3, MOB1B, BCAT1,
TFF1, PTPN2, GOLM2, CPSF3, SMAD2, NSD2, XKR3, BAZ1A, SSBP3, ATAD3A, RTN3, CCNT2, ADD3, PARK7, CASP8AP2, ANKRD17, PPIL2, DNASE1, HBA1, SUPT16H, MKI67, COASY, IGF1R, ASH2L, EGLN1,
SCARB1, ADGRV1, NOP58, KDM2A, ELAPOR2, MED27, YWHAZ, PACS1, SPTBN1, MADD, CXXC5, G3BP1, SRGAP2, ZNRF3, NFYC, CDC50A, APPBP2, TUBB, NCOA3, TMEM181, SLC19A1, NRDC, PDIA4, TM7SF3, SIK3,
RHAG, RAD18, KAT7, YES1, COG5, TSLIG1, STRN3, TRAP1, HNRNPUL1, PPP6C, BLVRB, SLC39A11, CBX1, WSB1, MTF2, YARS1, WWOX, AFG3L2, RAI1, FCHO2, MTMR12, BCR, DNAJC6, STYXL1, EZH1,
PDS5B, PCSK7, ZKSCAN1, VPS13D, PIF1, PUM2, ZNF106, ABCA7, TXN2, RPL36A, AKAP10, SLC37A3, TNPO3, NACC1, TXNL1, STAT5B, HNRNPA3, FNDC3B, CUL1, KRIT1, PLCD1, ZNF124, CLTC, USP15, CEP350,
MTMR1, UBAP2, COA1, GPBP1, DCP2, LZIC, SRSF10, MEIS2, TRIP4, UBR4, RIPOR3, YWHAQ, BCAS3, SKA2, DYNC1H1, ZFAND3, DIP2B, CENPE, GPATCH8, SMIM14, BDP1, AHDC1, RBM41, KRT18, CAPZB,
PNPT1, ACSL3, AKAP8L, ZNF609, DDX39B, SUSD6, GBE1, KDM4B, ARID1A, EIF2AK1, TFCP2, PITPNA, SUPT5H, SFXN5, HBE1, TOP2B, EIF4G1, MYO19, DNAJC10, BID, CIAO1, CLINT1, RANBP2, CSE1L, NALF1,
DNAJC1, CDC42BPB, AGPS, RPL28, SLC23A1, SET, EPN2, TFR2, DDX46, MARCHF7, ZNF280D, MED13L, ZNF207, ABCB7, ZFPM2, TMEM41B, RPL10A, MYO1E, HSPA4, EIF2S3, PRKCB, WDR26, PTH2R, ANAPC10, NSD3,
NLRP1, ANXA1, MAPKAPK5, MICU1, GRB2, LRRC69, UCK2, CCDC91, HECTD4, ROCK1, SRBD1, PDSS2, SACK1D, KEL, KMT2A, ASXL1, EIF3J, IMMT, ZRANB3, SERBP1, PPM1D, HM13, ANAPC5, CDC27, ZNF41,
TIMM17A, IPO9, CDC123, BCOR, PRELID2, PHACTR4, YBX1, SSH2, UCHL5, DBF4B, RAB10, XRCC5, WASL, ATP2B1, STRIP2, CHCHD2, CBX5, MBNL1, TRIP12, TPST2, R3HDM1, EML4, SLC2A3, ARPC3, RNF157,
XRCC4, SSBP1, TRIO, PI4KA, H2AC6, LMBR1, EZH2, DPP8, TENT4A, ATF6, DNAJC2, AOPEP, ANP32B, TRAK1, PLCB1, FHIT, RPS21, NOLC1, VPS53, TAF3, DHX36, PIGL, ZBTB20, ERO1A, LARP1
